# Multi-Treatment Models Breast Cancer GSE136823 4

Organism: Homo sapiens
Source: Enrichr library RNAseq Automatic GEO Signatures Human
Set type: genes differentially expressed between conditions of a GEO RNA-seq study

Up-regulated or higher (250):
SMIM10L2A, PLXNB3, ACSS3, LPIN2, SH3GLB2, DYRK1B, PARP9, EFR3B, TMC4, ATOSA, BLNK, ZSWIM8, CSTA, ALDH4A1, PSD4, TBC1D2, PSTPIP2, NOX5, MR1, ANXA9, NFKBIA, EPS8L2, CREBRF, MINDY1, PISD,
DDAH2, TIMP3, LIMA1, OSBPL7, HES2, SLC1A2, HSF4, IQCN, LRP1, SYTL1, YPEL3, TRAFD1, RAB17, FAM20C, PRSS8, PKD1L2, TCP11L2, AP000769.1, ERBB2, ORAI3, PTK6, FAS, ACTA2, BMERB1, SOCS2,
ELF3, RTL5, TXNIP, ZFYVE1, FBXO2, SLC7A8, RBM47, ATP4A, SERINC2, DCAF4, SECTM1, SPDEF, PSCA, ADAMTS7, TCEAL1, FAM107B, HSPB1, GRN, SPEG, TRAK1, ATP2A3, EPS8L1, TMPRSS2, IDUA, INPP5J,
PBXIP1, SPACA6, CORO2A, GPR37L1, RFX5, SAT1, VMP1, CLMN, KHNYN, FDXR, NBEA, TP53INP1, MDM2, TINCR, BBC3, YPEL2, SLC6A12, IFI35, EFHD1, ATP8B2, HSD17B14, MIMS2, ANK1, IGFBP5, ZNFX1,
PGPEP1, IRF2BPL, WBP1, DRAM1, TMEM150C, ACSS1, INSR, CDKN1A, CHRD, SELENBP1, MYO15B, PROM2, CYFIP2, SH3BP4, ARHGAP18, ESR1, ALPK3, PHLDA3, SYTL2, UNC13D, CFB, LDHD, ARSA, MVP, MDK,
PDK4, KAT2B, PEX11A, MOV10, LGR6, SDSL, FBP1, TOM1L2, CRACR2B, LXN, PARP10, PCMTD1, ESPN, SERHL2, NYNRIN, RHOC, COL1A1, RIN2, CALCOCO1, ZMAT3, PLIN1, SHFL, PNPLA7, H3C6, ABCD1,
UCP2, PNCK, MLPH, SULT1A1, DDR1, ALS2CL, BCAR3, BICDL2, SHROOM3, AQP3, TBC1D9, BCL3, PLEKHB1, LACC1, H2AC6, ADCY5, CEACAM6, NTN4, FER1L4, PLEKHA6, MXD4, DQX1, LAMB2, SEMA3F, CATSPERG,
GPR87, IER3, RNF152, TPCN1, RGS6, TLE2, ANO9, LITAF, ABCG1, TACSTD2, PINK1, BCAR1, STEAP3, PAQR6, SMAD3, SLC43A2, RGL2, SACK1A, XBP1, GOLGA2P5, RAPH1, ZNF710, BCAM, COL11A2, LRP10,
NGFR, TP53I3, NCKAP5L, TM4SF1, RHBDF1, ATP6V1C2, OPTN, RNF150, FUT8, CTRB2, IL17RC, PLEKHA7, KIAA0513, BTG2, CTSH, TSC22D3, IRF9, CAPN5, NPNT, TP53INP2, DDB2, ATOSB, B4GALT1, CAPG, CBLC,
SSPOP, QPRT, PLEKHF2, PGM5, ARRB1, AGFG2, RAMP1, ABCC12, MAPK8IP3, CLU, LYPD3, POU2F3, EFEMP1, CAB39L, GRM4, ACBD4, ZNF219, SYT17, SGSM2, IFFO2, TTLL3, C14orf132, CPHL1P, BCL2L1, NATD1

Down-regulated or lower (250):
NSD2 CHTF18 TBC1D31 TUBA1B KIF2C NUP188 SACK1D CIT E2F7 UBE2T HMMR MCM10 MYBL2 TFF1 POLR3G TACC3 RNASEH2A ANP32E ESPL1 FBXO5 DEK CAD CENPU NEMP1 PLK1
PARP2 SPDL1 XPOT ESCO2 TSKU DNAJC9 KIF4A NCAPD3 ASPM UTP20 SIAH2 CENPO KIF20A PRR11 ERCC6L PTTG1 WDR62 NCAPG2 ZNF703 SHCBP1 TICRR CCNA2 AUNIP CDKN3 SKA1
OIP5 NEK2 BLM SGO2 RECQL4 SAPCD2 SPC25 DHFR CEP78 DBF4B FIGNL1 CENPK HELLS BIRC5 POLE INSYN1 BORA NCAPG ABCE1 FIRRM CCNB1 STIL SLC29A1 PDSS1 HASPIN
PCDH19 FANCI FKBP5 PUS7 PKMYT1 MAD2L1 PRIMA1 SKA3 CHN1 MELK TONSL RAD54L NUSAP1 LMNB1 DLGAP5 C9orf40 RFC5 MRPL3 BRCA1 TMPO CDC45 CENPH NUF2 ZNF367 GINS1
HJURP USP1 DSCC1 PKIB PIMREG RFC3 GINS4 KIF11 CKAP2L ORC1 PFAS NCAPD2 NEIL3 DEPDC1 MCM6 LRP8 MCM2 EZH2 MKI67 KIF20B PIF1 NDC1 TK1 POLA2 AURKA
RMI1 XRCC2 TUBB4B CCNB2 CTNNAL1 GAS2L3 ARHGAP19 MCM3 CEP55 SGO1 TCF19 AURKB PRC1 TTF2 TUBA1C KIF18B POLE2 SMC4 ZWILCH AREG RACGAP1 KPNA2 FANCD2 PBK CDCA2
CCNF CEP85 CDK1 TROAP RRM2 ZWINT FEN1 DBF4 DDIAS H2AX LMNB2 FANCA FAM111B TRIP13 MYBL1 SPAG5 NCAPH PRSS23 BUB1B PDZK1 ATAD2 RUMY2 EXO1 LBR THBS1
MCM7 DCK KIF23 CXCL12 CENPI DUSP9 CENPA KNL1 TTK SLC19A2 SLC16A1 POLQ CENPE C4orf46 TUBB3 FSCN1 GEN1 DEPDC1B CIP2A UBE2C BRIP1 HMGB3 CDCA3 ATAD5 BARD1
HNRNPAB CENPN LRR1 ADGRA3 JPH1 MIS18A CDC20 GINS2 PHF19 TUBB BRCA2 MCM8 DHTKD1 HMGB2 RP11-673C5.1 TOP2A BUB1 PSRC1 GTSE1 PHGDH KIFC1 RUMY1 MND1 E2F2 CTSC
AP1S2 ARHGAP11A KNSTRN UHRF1 TMEM97 WDHD1 CDCA5 ASF1B KIF15 ANLN PLK4 FARSB PAK1IP1 NDC80 CDCA8 PSMC3IP BRI3BP HMGB1 MCM4 TSEN15 MTHFD1 CENPF KIF14 TPX2 IQGAP3

Study: GSE136823
